CADM4
Homo sapiens, CM4AI KOLF21J CRISPRi Gene Perturbation Atlas, Harmonizome

Up-regulated genes (251):
ABCA4, ABCA8, ABCA9, ABCG8, ADH1A, ADRB2, AGAP2, AKR7A3, ALDOA, ANKRD53, ANKS4B, AOC1, APOA2, APOL1, AQP1, AQP8, ARL13A, ARMH2, ARSH, ASB14, ATP2B3, ATP6V1C1, B4GALT1, BAAT, BHMT2,
BNIP5, BSX, BTBD16, BTK, C13orf46, C1QTNF9, C2orf81, C7, C7orf33, CARD16, CATSPER3, CATSPERD, CCP110, CD300LF, CD34, CEP295NL, CFAP157, CFAP74, CFP, CGA, CHIC1, CHRD, CLEC4G, CLIC1, CMPK2,
CMTM5, COX7B, CSRP3, CST7, CX3CL1, CXCL2, CYP4A22, DEGS2, DEPP1, DLX3, DNAH10, DRD3, EDN3, EFCAB10, ELK3, ERO1A, ETV3L, F11, FAM161B, FAM90A26, FBXO17, FCER2, FCN3, FDX1, FETUB,
FGD2, FGF21, FHIP1A, FMR1NB, FNDC9, FNIP2, FOXJ1, GABRA1, GABRG1, GABRR2, GAGE10, GALNT15, GDNF, GFY, GGT7, GLIPR1L2, GLUD2, GNLY, GOLGA8N, GPR21, GPR22, GPR83, GSTT2B, GTF2H3, GTPBP8,
HAS1, HCRTR2, HOPX, HRH2, HSD11B2, HSD17B10, HUS1B, ICAM4, IFIT2, IL16, IL40, INO80D, IRF8, IRX1, ISCA1, ISL2, IST1, ITGB2, KIF4A, KLK2, KLK6, KRTAP13-4, LDHC, LGALS14, LILRB3,
LMAN1L, LMX1B, LOC124900192, LOC124901449, LRRC3, LRRC38, LRRN4CL, LY6K, MAGEA2, MC5R, MEF2A, MEIG1, MICAL2, MPIG6B, MPZL2, MRC1, MRPL20, MS4A6E, MT3, MUSK, MYBPHL, MYF6, MYL3, MYO1G, NDRG4,
NDST2, NFAM1, NFYA, NOD2, NODAL, NOSIP, NPIPA7, NPIPB7, NPPA, NPY5R, NRAP, NTM, NTRK1, NUSAP1, OLFM2, OR2AJ1, OR4D1, OR52N4, OSTC, P2RX1, P2RY1, PCDHGA4, PCDHGA7, PCK2, PGM5,
PIP4K2A, PIWIL1, PLA2G4E, PPDPFL, PPFIBP2, PRDM9, PRRX1, PTPRH, PVRIG, RAG1, RASSF6, RDH10, RIOK3, RIPK1, RNASEH2C, RNF222, RNF8, RORC, RPS13, RSPH9, S100A3, S100A4, S100A7, SBK3, SBSN,
SCG2, SERPINA11, SERPINB5, SERPINE1, SFT2D1, SHCBP1L, SIDT1, SIRT2, SIX2, SLC26A1, SLC26A4, SLC2A2, SLC38A8, SLC46A3, SLC51B, SLC5A7, SLPI, SMIM17, SNTN, SPINK1, SPMIP10, SPNS2, SPTBN5, SRD5A1, TACR2,
TAS2R10, TBATA, TBC1D3L, TEX52, TGFBR3L, TGM6, TM4SF1, TMEM86A, TNFRSF6B, TNFSF9, TNNI3, TPSD1, TRPC5OS, TRPV5, TTLL13, TTLL7, TXNDC8, UPK3A, USP16, VAV1, VAX2, ZMYND15, ZNF410, ZNF618, ZNF827,
ZXDA
